Organism: Homo sapiens
Source: PTMsigDB
Category: sites that change under a drug in P100 assays

Proteins with sites that go up (66):
- ACIN1 (apoptotic chromatin condensation inducer 1): S838 up
- AFAP1L1 (actin filament associated protein 1 like 1): S747 up
- ANAPC1 (anaphase promoting complex subunit 1): S688 up
- ARHGEF12 (Rho guanine nucleotide exchange factor 12): T736 up
- ATRX (ATRX chromatin remodeler): S316 up
- BAD (BCL2 associated agonist of cell death): S99 up
- CCDC8 (coiled-coil domain containing 8 subunit of 3M complex): S142 up
- CEP170 (centrosomal protein 170): S359 up
- CHAMP1 (chromosome alignment maintaining phosphoprotein 1): S311 up; S214 up
- CNOT12 (CCR4-NOT transcription complex subunit 12): S672 up
- CPEB2 (cytoplasmic polyadenylation element binding protein 2): S89 up
- CWC25 (CWC25 spliceosome associated protein): S218 up
- DDX46 (DEAD-box helicase 46): S804 up
- DTNA (dystrobrevin alpha): S662 up
- ENSA (endosulfine alpha): S83 up
- FAM76B (family with sequence similarity 76 member B): S193 up
- FLNA (filamin A): S1533 up
- FRMD4A (FERM domain containing 4A): S694 up
- GFPT1 (glutamine--fructose-6-phosphate transaminase 1): S261 up
- HMGA1 (high mobility group AT-hook 1): S9 up
- HMGN5 (high mobility group nucleosome binding domain 5): T31 up
- HSPA8 (heat shock protein family A (Hsp70) member 8): S2 up
- ILF3 (interleukin enhancer binding factor 3): S382 up
- INPP5F (inositol polyphosphate-5-phosphatase F): S123 up
- KLC2 (kinesin light chain 2): S610 up
- LASP1 (LIM and SH3 protein 1): T68 up
- LMNA (lamin A/C): S404 up
- METTL14 (methyltransferase 14, N6-adenosine-methyltransferase non-catalytic subunit): S399 up
- MKI67 (marker of proliferation Ki-67): T401 up; S1636 up
- MLF2 (myeloid leukemia factor 2): S238 up
- MLLT1 (MLLT1 super elongation complex subunit): S475 up
- MTA2 (metastasis associated 1 family member 2): T534 up
- NCOA3 (nuclear receptor coactivator 3): S857 up
- NOL7 (nucleolar protein 7): S133 up
- NUMA1 (nuclear mitotic apparatus protein 1): S1225 up
- PAK2 (p21 (RAC1) activated kinase 2): S141 up
- PFKFB2 (6-phosphofructo-2-kinase/fructose-2,6-biphosphatase 2): S466 up
- PHLDB1 (pleckstrin homology like domain family B member 1): S563 up
- PPHLN1 (periphilin 1): S92 up
- PRDX2 (peroxiredoxin 2): S112 up
- PTK2 (protein tyrosine kinase 2): S910 up
- RAP1GAP (RAP1 GTPase activating protein): S484 up
- RRP15 (ribosomal RNA processing 15 homolog): T19 up
- RYBP (RING1 and YY1 binding protein): S99 up
- SALL2 (spalt like transcription factor 2): S684 up
- SEPTIN7 (septin 7): T332 up; T426 up
- SETD2 (SET domain containing 2, histone lysine methyltransferase): S624 up
- SF3B2 (splicing factor 3b subunit 2): S307 up
- SGO1 (shugoshin 1): S468 up
- SH3GL1 (SH3 domain containing GRB2 like 1, endophilin A2): S288 up
- SIN3A (SIN3 transcription regulator family member A): S10 up
- SLTM (SAFB like transcription modulator): S553 up
- SNIP1 (Smad nuclear interacting protein 1): S52 up
- SRRM1 (serine and arginine repetitive matrix 1): S450 up
- SRSF4 (serine and arginine rich splicing factor 4): S448 up
- THOC2 (THO complex subunit 2): S1393 up
- TK1 (thymidine kinase 1): S13 up
- TLE1 (TLE family member 1, transcriptional corepressor): S286 up
- TPPP (tubulin polymerization promoting protein): S160 up
- TRAFD1 (TRAF-type zinc finger domain containing 1): S470 up
- U2SURP (U2 snRNP associated SURP domain containing): S67 up
- UNC13D (unc-13 homolog D): S150 up
- WDR62 (WD repeat domain 62): S1123 up
- ZKSCAN1 (zinc finger with KRAB and SCAN domains 1): S13 up
- ZNF462 (zinc finger protein 462): T1008 up
- ZYX (zyxin): S281 up

Proteins with sites that go down (62):
- CLASP1 (cytoplasmic linker associated protein 1): S1196 down
- FMNL2 (formin like 2): S171 down
- PLEKHA2 (pleckstrin homology domain containing A2): S184 down
- CCDC86 (coiled-coil domain containing 86): S188 down
- RPS6KA3 (ribosomal protein S6 kinase A3): S715 down
- NUCLEOLIN (nucleolin multifunctional protein): T121 down
- MARCKS (myristoylated alanine rich protein kinase C substrate): S170 down
- KDM5A (lysine demethylase 5A): S204 down
- SMARCA4 (SWI/SNF related BAF chromatin remodeling complex subunit ATPase 4): S1417 down
- ADD1 (adducin 1): S465 down
- BCLAF1 (BCL2 associated transcription factor 1): S648 down
- PSMA5 (proteasome 20S subunit alpha 5): T55 down
- ZNF592 (zinc finger protein 592): S322 down
- LPAR1 (lysophosphatidic acid receptor 1): S358 down
- RPS27 (ribosomal protein S27): S78 down
- REPS1 (RALBP1 associated Eps domain containing 1): S709 down
- STMN1 (stathmin 1): S16 down
- PPIG (peptidylprolyl isomerase G): T358 down
- MYBBP1A (MYB binding protein 1a): S1290 down
- SMG7 (SMG7 nonsense mediated mRNA decay factor): S781 down
- ABCF1 (ATP binding cassette subfamily F member 1): S166 down
- HP1BP3 (heterochromatin protein 1 binding protein 3): S465 down
- MACF1 (microtubule actin crosslinking factor 1): S1367 down
- MAP3K2 (mitogen-activated protein kinase kinase kinase 2): S153 down
- EEPD1 (endonuclease/exonuclease/phosphatase family domain containing 1): S110 down
- KHSRP (KH-type splicing regulatory protein): S480 down
- USP42 (ubiquitin specific peptidase 42): S1007 down
- H1-4 (H1.4 linker histone, cluster member): T18 down
- OBI1 (ORC ubiquitin ligase 1): S719 down
- PRP4K (pre-mRNA processing factor kinase PRP4K): Y849 down
- PPP1R12A (protein phosphatase 1 regulatory subunit 12A): S507 down
- FAM117A (family with sequence similarity 117 member A): S145 down
- ANKRD17 (ankyrin repeat domain 17): S1940 down
- SH3BP4 (SH3 domain binding protein 4): S246 down
- H1-3 (H1.3 linker histone, cluster member): T18 down
- ACACA (acetyl-CoA carboxylase alpha): S80 down
- SCFD1 (sec1 family domain containing 1): S303 down
- DNTTIP2 (deoxynucleotidyltransferase terminal interacting protein 2): T61 down
- DBNL (drebrin like): S275 down
- HNRNPU (heterogeneous nuclear ribonucleoprotein U): S4 down
- SRSF11 (serine and arginine rich splicing factor 11): S449 down
- MARCKSL1 (MARCKS like 1): S104 down; S93 down
- CDK16 (cyclin dependent kinase 16): S119 down
- U2AF2 (U2 small nuclear RNA auxiliary factor 2): S2 down
- MYOF (myoferlin): S1915 down
- FOXK1 (forkhead box K1): S420 down
- FOXA1 (forkhead box A1): S307 down
- LARP1B (La ribonucleoprotein 1B): S60 down
- MSL1 (MSL complex subunit 1): S126 down
- TTN (titin): S33614 down
- NDRG1 (N-myc downstream regulated 1): S330 down
- CDC20 (cell division cycle 20): S41 down
- FARSA (phenylalanyl-tRNA synthetase subunit alpha): S301 down
- IWS1 (interacts with SUPT6H, CTD assembly factor 1): S720 down
- EML4 (EMAP like 4): S144 down
- PPP6R2 (protein phosphatase 6 regulatory subunit 2): S771 down
- EHD2 (EH domain containing 2): S468 down
- SLC4A7 (solute carrier family 4 member 7): S242 down
- SNX17 (sorting nexin 17): S440 down
- STIM1 (stromal interaction molecule 1): S575 down
- RBMX (RNA binding motif protein X-linked): S284 down
- RBM23 (RNA binding motif protein 23): S142 down

Proteins with sites that go both ways (6):
- ALS2 (alsin Rho guanine nucleotide exchange factor ALS2): S1335 up; S466 down
- PML (PML nuclear body scaffold): S518 up; S505 down
- BRIP1 (BRCA1 interacting DNA helicase 1): S206 down; S1237 up
- LARP1 (La ribonucleoprotein 1, translational regulator): S774 up; S517 down; S548 down
- PLEC (plectin): S4386 up; S21 down
- AHNAK (AHNAK nucleoprotein): T324 up; S135 down; T5824 down

Signature: TBB
